# THRB HCC MUTANT BN HUMAN GSE29159 CREEDSID GENE 1696 DOWN

Organism: Homo sapiens
Source: ChEA3 benchmark signatures
Content: genes that go down after a single transcription factor is knocked out, knocked down or overexpressed (GEO study)

Genes (324):
SORD, RPS18, PSMA7, OSTC, HSPA8, NEDD8, CERS2, CXADR, VPS25, FGA, RPS5, PSAP, GDI2, TLCD3A, YBX3, MT2A, ARL2, RPL8, GPX2, APOA2, FOLH1, NOTUM, PDIA6, PKM, RPS14,
CIAO2B, CDIPT, GPI, SFN, ECHS1, BSG, CCT6A, GAPDH, OTUB1, HNRNPA1P10, TSPAN6, GPX4, RPL10A, HSD17B10, HACD2, ACTB, NDUFA1, HNRNPA1P33, ATP6V0C, MRPL51, HSD17B11, ACTG1, PA2G4, MTCH2, ALDH18A1,
IFI30, SNORD116-15, FABP1, LMAN2, CAPNS1, SLC39A14, P4HB, RPS11, HSPB1, SNORD45A, SLC38A5, TK1, DCXR, MDK, AP2S1, LYPLA2, RPL39, SLC25A6, PMF1, SERPINF2, CCNB1, PPM1G, LDHA, TM9SF1, UBA52,
ARHGDIA, TUBB4B, WDR1, PLK1, POR, YWHAZ, F2, COPS6, TOMM22, CYB5A, STIP1, LITAF, SPINK1, SNRPB, PSMB3, PTGES3, YWHAE, LGALS1, CCNB2, INS-IGF2, TOMM34, HSP90AA2P, HPX, ANXA5, SLC2A2,
ISYNA1, ZFP36L2, PLRG1, CLU, FBL, CTSD, SH3GL1, LSR, RPL35, DHCR7, EIF3G, SPP1, RPS15, CHCHD2, CPB2, HSPA1A, H2BC14, RPSAP19, SNORD13, DDX1, RPL18, FUS, SERPINA7, PRKCSH, SCAMP2,
RPL10, PSMB6, DDX39B, RPL41P5, FGG, POLR3K, ADRM1, AMBP, RPL31, TECR, VTN, TMEM45B, PTMA, APOA1, H2AZ1, DDOST, CAMK2N1, PRDX3, MAT1A, HMGN2, LMF2, PSMB4, SLC52A2, NHERF1, RPL7,
CALR, PRELID1, SLC39A5, SLC5A6, RPL35A, PSMB5, CALM3, TMEM147, CCT2, H2AC18, POLR2F, RPL24, WHR1, MT1F, PHB1, SRSF1, POLR2E, PPP6C, CD99, CD63, POLDIP2, RALY, ABAT, RPS10, GLUD2,
ARL6IP1, MYBL2, SGTA, GLRX3, FCGRT, ECH1, PCBD1, RAB1B, TARDBP, RPS15A, ENO1, EPCAM, STARD10, ATP5F1B, POTEE, HDGF, PGRMC1, H3C13, GRN, AHCY, SLC16A13, SNX17, ASGR2, EBP, H4C2,
ACTR2, EIF6, HSPA1B, NUTF2, LASP1, EIF3L, TUFM, AHSG, TSPY3, CST3, HNRNPD, G6PD, H4C14, SERPIND1, TRAPPC1, RPS3, DBI, PGD, KDELR1, RPL18A, RPS19, TAF10, POLD2, HLA-B, LGALS3BP,
DLK1, MGST2, SNORD3D, NELFCD, RHOB, PIPOX, FOXD4L4, NPM1, RPS13, POLR2L, MRPL2, VIL1, MYL6, MAF1, HNRNPF, MIF, RPL30, ELOB, RANBP1, CAPZB, TUBB, UBL5, MT1G, RPS9, DDX41,
SAE1, NT5DC2, TMED2, PHB2, TM7SF3, ACTR3, MAL2, HINT1, FAM27C, TOB2, CDK2AP1, APEX1, UBC, TIMM22, UGT2B4, RPL3, GLUL, DGAT1, RPLP2, DCTPP1, DDX56, RAB5C, COX8A, CDK4, PRMT1,
SLIRP, AAMP, VCAN, PFN1P2, HNRNPL, CYP27A1, AAAS, NRBP1, RPS2, SLC25A1, UQCRHL, TMEM258, VAMP8, RPL27, ERGIC3, SEM1, RPS20, RPSA, CTSB, OAZ1, LAPTM4B, PTMS, DHRS2, RPLP0, SNRPB2,
BOLA2, SLC25A5, SRM, XRCC6, CLDN6, PSMC6, PGP, CFL1, TCP1, HADHB, SLC25A10, RPS16, PEPD, H2AC21, ARPC2, BANF1, VPS4A, ATP1B3, YWHAQ, PPP2R1A, CCT4, H2BC12L, HNRNPR, PPP4C
